# BRD-K04546108_JAK3 Inhibitor VI_PC3_6.0_h_10.0_um

Organism: Homo sapiens
Source: Harmonizome dataset LINCS L1000 CMAP Signatures of Differentially Expressed Genes for Small Molecules
Set type: small molecule perturbation
Association: gene-small molecule associations by differential expression of gene following small molecule perturbation
Measurement: gene expression by L1000 assay

Increased expression (118):
CYP4B1, SERPINF1, PDGFRA, CFD, CXCL11, KRT6B, LAMP2, CASP1, PELI1, CXCL9, IFI27, SOX4, KRT13, AREG, SORT1, CCDC85B, DCN, KRT14, CAP2, SPON1, PTGER4, SCG2, ARPP19, BCL6, CRABP2,
NR4A2, A2M, FABP4, SSPN, FKBP1B, ID4, MMP9, BEX1, SFN, CD200, 1060P11.3, SLC6A8, PIK3R1, RGCC, NXN, FBLN1, MSLN, GPX3, PTN, DPT, HBB, ALOX5AP, GLUL, CXCL13, MARCKSL1,
IGF1, CSTA, S100A9, EGR2, S100A12, LPAR6, KRT23, MME, TMEM158, PRR7, IFT57, IRF8, CXCL10, ENPP2, NSG1, GSTA1, CLEC5A, BTG3, ORM1, RNASE1, NR4A3, GSN, FASTKD5, PLBD1, CETN2,
CEACAM1, PTPRO, MMP10, CHI3L1, ACKR3, TSPAN13, LYZ, TUBB2A, KRT5, CA2, CLC, ALDH5A1, CAMP, APOA1, GASK1B, BPI, DEFA4, ELOVL4, SELENBP1, DST, APOD, CD24, IVNS1ABP, CXCL14, CEACAM8,
SPARCL1, CD74, SPRY1, RAB11FIP1, CCL8, PLPP3, GJA1, CFI, CXADR, EGR3, S100A8, ESR1, GABRP, C3, SELENOP, EDN1, OLFM4, STK17B

Decreased expression (125):
CEP55, PIK3C2B, KIF18A, PTGES, HOXC6, CDCA8, NID2, ADRB2, CCNF, KIF20A, SPC25, CHN2, ZHX2, ZNF638, BRCA1, PXDN, ZNF451, TRAK2, PCM1, JADE1, TUBGCP3, PSMD11, EGFR, WASHC4, ASPM,
TBC1D31, TPX2, ERBB3, NDC80, AURKB, BORA, DDB2, HMGB2, MTDH, DLGAP5, USP22, NBN, HMGA2, RRM1, JADE2, CD58, CDC25B, MKI67, DKK1, TSEN2, KIF15, NEMP1, VAPB, SYNE3, IGFBP4,
NR2F2, EIF5, HOXC10, CHMP6, TOP2A, MAP4K4, KIF23, KIF2C, SLC25A13, SLC20A1, FGF13, NCAPG, SMC4, CCNB2, CASP7, TIAM1, PBK, F3, CDKN3, NMI, BUB1, PURA, MED13, ABCG1, CTDSP2,
CAB39, CENPF, PPFIBP2, NRN1, CENPA, TDP1, CCNA2, AURKA, GOLGA8A, CDCA3, NDE1, C2CD5, OLFML2B, NEIL3, DUSP3, PLK1, TACC3, RASA1, SLC2A10, KIF11, ZC3H4, TRIM14, MGLL, KIF14, WFS1,
CSE1L, FAM111A, KIF18B, PRC1, NAV2, DUSP4, HMMR, CDC20, KRT18, CDC25C, NMT1, MKNK2, GTSE1, HJURP, TLK1, FOXD1, PTMA, BLM, BASP1, COL4A2, ASXL2, PPARG, TNFRSF10B, KIF4A, FAM216A
